Set: BC-86-PL11_10uM
Species: Homo sapiens
Database: Harmonizome dataset NIBR DRUG-seq U2OS MoA Box Gene Expression Profiles
Description: Dose=10uM, 2-[(Formyl-Hydroxy-Amino)-Methyl]-Heptanoic Acid [1-(2-Hydroxymethyl-Pyrrolidine-1-Carbonyl)-2-Methyl-Propyl]-Amide, Peptide Deformylase (PDF) Inhibitors;Mitochondrial Translation Inhibitors;Membrane Alanine Aminopeptidase (Aminopeptidase N) Inhibitors targeting ANPEP, PDF (Novartis, 443600)
Link: https://pubchem.ncbi.nlm.nih.gov/compound/443600
Set type: drug perturbation
Association: gene-drug perturbation associations by differential expression of gene following drug perturbation
Measurement: gene expression by RNA-seq

Increased expression (29):
RPL23, RPL35, RPL37, RPL19, NONO, RPL27A, SF3B6, RPS26, NT5DC2, TMEM258, EIF4EBP1, RPS16, RPS13, RPS29, RPL36, NUP93, RPS21, RPL26, RPL18A, ATP5MF, RPS7, RPL13A, RSL24D1, UQCR11, RPS10,
XAGE1A, FAU, BLVRB, RPS18

Decreased expression (6):
LPCAT1, HCFC1R1, RTL8C, PMEPA1, REXO2, MCM3
